DHX37
Homo sapiens, CM4AI KOLF21J CRISPRi Gene Perturbation Atlas, Harmonizome

Up-regulated genes (443):
FAAP24, SFRP2, SAXO1, ONECUT1, CECR2, PIWIL1, TTLL1, MKRN2, SUPT7L, TMTC3, FAM110D, THAP7, PNLIPRP2, ARHGEF9, FGF1, CA11, CARMIL2, IRAK4, SATL1, RDH14, SOX30, ZIC1, YPEL3, MEF2A, FKBP6,
ZNF442, DNAJB4, NEMP1, FLT3, SLC25A19, PELO, RGS20, TMEM25, ZNF112, MAOA, PTX3, ADHFE1, COQ4, SLITRK4, ZNF527, RAB20, CMTR2, ARAP2, SERINC5, TNFRSF18, KCNE2, AASS, LPCAT2, RAB43, DNAJA4,
CRHR1, MYH2, SPMIP3, DNAJC16, PSIP1, CDK2AP2, AKAP1, CHRNB1, USP11, SRPX, AP2A1, NT5DC2, KHDRBS3, HEATR4, TNFSF13, ZNF589, RGP1, PHF10, CFAP418, SAMD3, SLC25A48, NOS3, DEFB108B, PDE6B, DCAF12L1,
ITGAE, CPPED1, TMEM231, APOA2, A3GALT2, CLEC11A, ITGA9, ZNF805, ENO1, SEMA3D, DCBLD1, GALNT14, TMEM70, ZNF395, BCL10, IPO9, TGFBRAP1, NTN4, DIO2, SMC3, MLF2, DDX60, IL10RB, SEC14L6, ZNF554,
MKX, CCNA2, SMIM29, TSPAN3, LRRTM3, CXCL1, PNPLA5, PEA15, SLC43A3, RILPL2, CPM, LAIR1, STK11IP, SEC14L5, BTBD9, ST6GALNAC4, LRP3, SH2D2A, ENDOV, ALLC, TRIM38, TRMT10A, ASB18, SARDH, PDP2,
MBTD1, CYP19A1, INTS7, RBM48, KCND3, RPS15, ZFTRAF1, CADM2, BLOC1S3, RDH5, PHETA2, SIRT4, EBF4, MICOS10-NBL1, VIT, PADI2, DNAAF3, ELF3, TMEM53, GRK5, CHRNA7, SPNS1, FZD4, ZNF90, GRPR,
ZNF501, PRKCD, ADAMTS12, DIS3L, TAF9B, KCNH2, MAOB, TK2, GUCA1A, RPS3A, UPK3BL2, ZNF7, ZNF439, OSBPL7, RPL39, PPP6R1, MTNR1A, SPCS3, FILIP1, EIF4EBP3, TMEM191C, SLC49A3, LY75, PPP1R10, MED13L,
CFAP46, NEB, ECM2, SLC26A3, OTULINL, PRLR, SLITRK5, PKHD1L1, FDXR, SNX11, SPSB2, ITGA7, PRP4K, LRRC3, AWAT1, INO80B, CCIN, SIRT3, GDAP1L1, RAB33B, C1orf56, SLC35E2B, BACH2, PKM, DDX39B,
RASGRP2, HMSD, SMAD9, RABIF, NEK5, NOC4L, DVL1, TMEM184A, CDH7, ANAPC7, SNRPG, PRR12, ARMCX6, CHPF2, SDR39U1, DDX28, SHOC1, RPL22L1, PANK4, HASPIN, HEPHL1, CA2, ENTPD3, FST, NPHP3,
WDR13, SMN1, ZNF222, IL17C, ZNF568, VMP1, UTF1, DFFB, TULP4, RPP40, LIPH, TBC1D30, PRR15, CLTRN, ADSS1, P4HTM, TEN1, HS6ST1, FEZF1, EXT2, SIRAL1, ZGPAT, DDHD2, N4BP2L1, FOXD1,
PCBP3, HFE, MED4, FABP6, LASP1NB, SFRP4, CCDC8, TSACC, NDUFB4, RIBC2, OGDHL, TTPAL, DEF6, COG6, NANOS1, COL4A4, CCSAP, RAB39B, HAUS5, SMOC2, FAM163B, VMAC, SPTLC3, CDKN1A, PCDHB12,
CYP39A1, RUMY3, HSD17B3, MCAT, BORCS8, GCK, SLC29A3, LRP2, SP6, ZFYVE27, NPAS3, MEGF10-DT, FLYWCH1, USE1, ACP5, TMEM253, RAPSN, IRAK3, IL4R, YWHAE, H4C2, GPR27, ZNF30, SCN5A, CNBD1,
ENO2, NRL, C19orf33, SLC2A6, NDUFS4, NFAM1, IL1RAP, NAT16, CNGA4, BTN2A1, SLC22A2, SLC35F3, VDAC1, PKNOX2, NUDT16, OPTC, CCDC3, PXDNL, SLC39A13, TRMT11, EFCAB5, FN3K, ERRFI1, ZSWIM3, HLA-F,
NEFH, PITPNM3, ARHGEF15, RPS15A, ITM2A, SPDYA, ZNF418, NDUFB11, ERAP1, LTF, RPL35, C2CD4C, DND1, LPXN, NRK, LMAN2L, SOD3, GABRQ, FAM149A, GMPPB, STAMBPL1, SULT4A1, GAPDH, PLAC9, RDH12,
ZNF219, S1PR2, INKA2, ANKH, SRCIN1, IFT27, TNNC2, INAFM1, CAMSAP3, ZNF333, TINF2, TMEM278, CHTF18, ZNF593, CCDC200, DCST2, ZNF141, CHST8, RNF150, ZBED8L, LRRC17, CCDC142, GTF2IRD2, PUS3, CYP46A1,
CRTAP, SLC35G1, TAF1A, ISCA1, AADAT, FYTTD1, NDUFB1, SLC16A6, FBXO6, MCOLN1, RPL31, SNAP91, GORASP2, PRRG3, DACT2, ADAMTS14, HTR1A, NBN, ZNF546, UPP2, COX7A2, DGKA, IL6R, SPDYE5, ANKRD9,
SLC4A5, HBQ1, ASCL5, KYNU, TMEM45B, TMEM256, TSBP1, EPB41L4A, KNDC1, MYD88, GSDME, ZFAND1, REXO4, ZNF225, LIPI, ZNF350, PLK5, ASPHD2, AKTIP, RNPEPL1, FBXO30, GDF5, IGFBP3, INPP5K, MAFK,
RBM33, ZNF2, TNS1, ZNF181, HEMK2, ACRV1, CEBPD, FAM219B, DNAJB7, RIPK2, ALDH1A3, TCF19, FAM209A, MIEF1, TMEM8B, TMSB10, RBPJL, TMOD1
